Gene list: CPC006 AGS 6H-salermide-120.0
Species: Homo sapiens
Database: Enrichr library LINCS L1000 Chem Pert
Set type: genes differentially expressed after treatment with a drug or compound
Resource: https://clue.io/

Up-regulated or higher (137):
ABCA5, ABCC5, ABI2, ACD, ADH5, AK2, AKR1B1, ALDH1L1, AMACR, AMDHD2, AP2S1, APOBEC3G, AQP7, ARHGAP33, ARID5B, ASRGL1, ATP1B2, BAP1, BHLHE40, BRD3OS, C1QA, C2CD5, CA14, CAB39, CACNG4,
CACNG5, CALM3, CAPN10, CARMIL1, CBLL1, CCL25, CCND2, CDC42EP4, CEP76, CHP2, CLDN7, CMAS, COL19A1, COL4A3, CPD, CUL9, CYLD, DDX28, DGCR11, DLEC1, DNAH6, DTNA, DUSP5, EIF4EBP2, EPS15,
EPS8L1, FAIM, FAXDC2, FBXL12, FRMPD1, GABRB3, GLP2R, GNS, GOLGA1, GPC4, GPR107, GPR22, GYPA, H2BC4, HAVCR1, HEMK1, HIC2, HNF4G, HOMER2, HSPH1, ICOS, IGFBP1, IL13RA1, IL22RA1, ITCH,
ITGB5, ITGB6, ITIH4, ITPR1, JPT2, KDM4A, KIF5C, KIRREL1, KPNB1, LAP3, LMO4, LOXL3, LSM14A, MAMLD1, MARS1, NOP14-AS1, NOP16, NOTCH1, NOVA2, NPEPL1, NPHP4, NPM1, NPM3, NPRL3, NR0B1,
NR0B2, NR3C1, NR4A3, NUDT21, ODAD2, OXSR1, PAX4, PCGF2, PKLR, PLCE1, PLPP1, PPFIBP2, RAD50, RBMS1, REEP4, REG1CP, RPA1, RREB1, SIRT3, SLC19A4P, SLC27A3, SORBS3, SOS2, SPAG7, STUM,
SYK, TAF1A, TBC1D1, TIMM13, TLL2, UBE2C, UBQLN2, USP7, WDR7, ZKSCAN5, ZNF862, ZWILCH

Down-regulated or lower (96):
- COPB2 (coat protein complex I subunit beta 2)
- CHL1 (cell adhesion molecule L1 like)
- ANK2 (ankyrin 2)
- ALDOA (aldolase, fructose-bisphosphate A)
- PDLIM1 (PDZ and LIM domain 1)
- FAT1 (FAT atypical cadherin 1)
- CCZ1 (CCZ1 vacuolar protein trafficking and biogenesis associated)
- LPGAT1 (lysophosphatidylglycerol acyltransferase 1)
- POLR1HASP (POLR1H antisense, pseudogene)
- ZNF839 (zinc finger protein 839)
- GCAT (glycine C-acetyltransferase)
- ANGPT2 (angiopoietin 2)
- CD55 (CD55 molecule (Cromer blood group))
- AP3S2 (adaptor related protein complex 3 subunit sigma 2)
- CDK19 (cyclin dependent kinase 19)
- ARHGAP25 (Rho GTPase activating protein 25)
- ZNF783 (zinc finger protein 783)
- DIP2A (DIP2 acetate--CoA ligase A)
- CLEC1B (C-type lectin domain family 1 member B)
- RNF34 (ring finger protein 34)
- B4GALT7 (beta-1,4-galactosyltransferase 7)
- CADM3 (cell adhesion molecule 3)
- PIK3R4 (phosphoinositide-3-kinase regulatory subunit 4)
- PCM1 (pericentriolar material 1)
- ATF6 (activating transcription factor 6)
- ZPBP (zona pellucida binding protein)
- CCL5 (C-C motif chemokine ligand 5)
- KAZALD1 (Kazal type serine peptidase inhibitor domain 1)
- ZSCAN16 (zinc finger and SCAN domain containing 16)
- ZSCAN12 (zinc finger and SCAN domain containing 12)
- GNA15 (G protein subunit alpha 15)
- HROB (homologous recombination factor with OB-fold)
- FKBP4 (FKBP prolyl isomerase 4)
- BRD4 (bromodomain containing 4)
- ELK1 (ETS transcription factor ELK1)
- RXYLT1 (ribitol xylosyltransferase 1)
- TPI1 (triosephosphate isomerase 1)
- DNAH3 (dynein axonemal heavy chain 3)
- CACNB1 (calcium voltage-gated channel auxiliary subunit beta 1)
- RETREG2 (reticulophagy regulator family member 2)
- EGFR (epidermal growth factor receptor)
- FAM53B (family with sequence similarity 53 member B)
- FH (fumarate hydratase)
- CCNB1 (cyclin B1)
- ZNHIT3 (zinc finger HIT-type containing 3)
- DBP (D-box binding PAR bZIP transcription factor)
- DNAJB1 (DnaJ heat shock protein family (Hsp40) member B1)
- ACAA1 (acetyl-CoA acyltransferase 1)
- BCAT2 (branched chain amino acid transaminase 2)
- B4GALT1 (beta-1,4-galactosyltransferase 1)
- ATF7IP (activating transcription factor 7 interacting protein)
- NPEPL1 (aminopeptidase like 1)
- CYLD (CYLD lysine 63 deubiquitinase)
- TDRD3 (tudor domain containing 3)
- FOXG1 (forkhead box G1)
- ANK1 (ankyrin 1)
- MCOLN1 (mucolipin TRP cation channel 1)
- CYP1A1 (cytochrome P450 family 1 subfamily A member 1)
- JADE2 (jade family PHD finger 2)
- ASAP3 (ArfGAP with SH3 domain, ankyrin repeat and PH domain 3)
- DHRS2 (dehydrogenase/reductase 2)
- ARMCX6 (armadillo repeat containing X-linked 6)
- ZNF79 (zinc finger protein 79)
- CHEK2 (checkpoint kinase 2)
- DDR1 (discoidin domain receptor tyrosine kinase 1)
- CNTLN (centlein)
- AURKA (aurora kinase A)
- BCAT1 (branched chain amino acid transaminase 1)
- IFT74 (intraflagellar transport 74)
- H2BC8 (H2B clustered histone 8)
- DEPDC5 (DEP domain containing 5, GATOR1 subcomplex subunit)
- ALDH9A1 (aldehyde dehydrogenase 9 family member A1)
- CLDN18 (claudin 18)
- RPN1 (ribophorin I)
- WIPF2 (WAS/WASL interacting protein family member 2)
- ATP8B2 (ATPase phospholipid transporting 8B2)
- ADAM3A (ADAM metallopeptidase domain 3A (pseudogene))
- ZYX (zyxin)
- GCNT3 (glucosaminyl (N-acetyl) transferase 3, mucin type)
- AFF4 (ALF transcription elongation factor 4)
- DCAF7 (DDB1 and CUL4 associated factor 7)
- KDSR (3-ketodihydrosphingosine reductase)
- EVA1B (eva-1 homolog B)
- INVS (inversin)
- ZNHIT2 (zinc finger HIT-type containing 2)
- ACOT7 (acyl-CoA thioesterase 7)
- AICDA (activation induced cytidine deaminase)
- ZNHIT6 (zinc finger HIT-type containing 6)
- ACSL5 (acyl-CoA synthetase long chain family member 5)
- ADD3 (adducin 3)
- ACTL7A (actin like 7A)
- ASGR1 (asialoglycoprotein receptor 1)
- HCN2 (hyperpolarization activated cyclic nucleotide gated potassium and sodium channel 2)
- CDKN1C (cyclin dependent kinase inhibitor 1C)
- GP2 (glycoprotein 2)
- ZZEF1 (zinc finger ZZ-type and EF-hand domain containing 1)
